Organism: Homo sapiens
Source: Enrichr library LINCS L1000 Chem Pert
Set type: genes differentially expressed after treatment with a drug or compound
Resource: https://clue.io/

Up-regulated or higher (53):
RNF34, HSPH1, CYLD, PTK2B, TSPAN6, GAR1, EP300, ADCY2, CLN3, NR0B2, DNTTIP2, HCG4B, HLF, ERGIC3, PDGFRL, ASRGL1, CMAS, KLHL26, HDC, AMZ2, CASKIN2, CSN1S1, PHGDH, EIF4B, AAK1,
AKAP13, NR0B1, HNRNPL, DNAH9, SASH3, MELK, ANKRD12, INVS, AASS, KCND3, LOC100170939, IL16, IL17RC, RBPJ, KDM4C, NR3C1, METTL4, PTPRJ, HSP90B1, NTRK3, DICER1, RPAP1, ADH5, CD81, LOXL1,
HLTF, ABI2, SUSD4

Down-regulated or lower (31):
- ABCA5 (ATP binding cassette subfamily A member 5)
- ADAR (adenosine deaminase RNA specific)
- AKR1C1 (aldo-keto reductase family 1 member C1)
- AMPH (amphiphysin)
- ASCC3 (activating signal cointegrator 1 complex subunit 3)
- BABAM2 (BRISC and BRCA1 A complex member 2)
- CCDC40 (coiled-coil domain 40 molecular ruler complex subunit)
- CCL18 (C-C motif chemokine ligand 18)
- CHERP (calcium homeostasis endoplasmic reticulum protein)
- CIB2 (calcium and integrin binding family member 2)
- CPA2 (carboxypeptidase A2)
- CST6 (cystatin E/M)
- GHRHR (growth hormone releasing hormone receptor)
- HOXD10 (homeobox D10)
- IKBKB (inhibitor of nuclear factor kappa B kinase subunit beta)
- IKBKE (inhibitor of nuclear factor kappa B kinase subunit epsilon)
- IRF1 (interferon regulatory factor 1)
- IRF5 (interferon regulatory factor 5)
- ISL1 (ISL LIM homeobox 1)
- ITGBL1 (integrin subunit beta like 1)
- LDHC (lactate dehydrogenase C)
- NCK2 (NCK adaptor protein 2)
- NMT1 (N-myristoyltransferase 1)
- NOX1 (NADPH oxidase 1)
- NPM1 (nucleophosmin 1)
- PHYHIP (phytanoyl-CoA 2-hydroxylase interacting protein)
- PPP2R5D (protein phosphatase 2 regulatory subunit B'delta)
- PSMD10 (proteasome 26S subunit, non-ATPase 10)
- RENBP (renin binding protein)
- STX4 (syntaxin 4)
- TBC1D16 (TBC1 domain family member 16)

Gene list: CPC009 HEPG2 6H-BRD-K08325710-10.0
